# BA-74-WG29_1uM

Organism: Homo sapiens
Source: Harmonizome dataset NIBR DRUG-seq U2OS MoA Box Gene Expression Profiles
Set type: drug perturbation
Association: gene-drug perturbation associations by differential expression of gene following drug perturbation
Measurement: gene expression by RNA-seq

Dose=1uM, Dantrolene, Ryanodine 2 receptor antagonist;Ryanodine 1 receptor antagonist targeting RGS4, RYR1, RYR2 (Novartis, 6914273)

Increased expression (70):
MYL12B, FAU, ROMO1, NDUFA9, RPS15, COX6B1, UQCR11, RPL28, OLFML3, RPSA, MT1E, COX8A, MLF2, DTYMK, BLVRB, COX5B, RPS19, POLR2L, RPL35A, C19orf33, MZT2B, SSR4, RPL18A, P4HB, MICALL1,
NR2F6, NDUFA11, MICOS13, NDUFB10, RPLP1, RPS27, TMEM109, NHP2, FTL, RPL37A, GSTP1, CALR, S100A2, TMEM9, UBC, SEC61A1, SNRPB, NAA38, PTGES2, CHURC1-FNTB, NDUFA3, RPL38, UQCR10, PTOV1, ECHS1,
RPL41, VPS28, ATOX1, SCAND1, SCO2, ZNHIT1, RPL15, PSMB6, LAMTOR1, POLR2F, PTGES3, NF2, RPL18, TNIP1, COMMD4, RPS5, MZT2A, RAD9A, DNPH1, GSDMD

Decreased expression (42):
- RPL11 (ribosomal protein L11)
- MYL6 (myosin light chain 6)
- RXYLT1 (ribitol xylosyltransferase 1)
- MCM3 (minichromosome maintenance complex component 3)
- PKM (pyruvate kinase M1/2)
- HNRNPD (heterogeneous nuclear ribonucleoprotein D)
- RBFA (ribosome binding factor A)
- HNRNPM (heterogeneous nuclear ribonucleoprotein M)
- NOP53 (NOP53 ribosome biogenesis factor)
- RPL4 (ribosomal protein L4)
- SF3B6 (splicing factor 3b subunit 6)
- SF1 (splicing factor 1)
- PPM1G (protein phosphatase, Mg2+/Mn2+ dependent 1G)
- VIM (vimentin)
- RBPJ (recombination signal binding protein for immunoglobulin kappa J region)
- MAGEA3 (MAGE family member A3)
- TMSB4X (thymosin beta 4 X-linked)
- PRPF19 (pre-mRNA processing factor 19)
- MAGED1 (MAGE family member D1)
- EEF1A1 (eukaryotic translation elongation factor 1 alpha 1)
- KPNB1 (karyopherin subunit beta 1)
- EEF1D (eukaryotic translation elongation factor 1 delta)
- RPL3 (ribosomal protein L3)
- ATP6V0C (ATPase H+ transporting V0 subunit c)
- ZNF740 (zinc finger protein 740)
- SPPL2A (signal peptide peptidase like 2A)
- KTN1 (kinectin 1)
- HNRNPA2B1 (heterogeneous nuclear ribonucleoprotein A2/B1)
- MEPCE (methylphosphate capping enzyme)
- NFKBIA (NFKB inhibitor alpha)
- URGCP-MRPS24 (URGCP-MRPS24 readthrough)
- LRRC37B (leucine rich repeat containing 37B)
- MTCH1 (mitochondrial carrier 1)
- UBAP2 (ubiquitin associated protein 2)
- CDC20 (cell division cycle 20)
- PDIA6 (protein disulfide isomerase family A member 6)
- PMEPA1 (prostate transmembrane protein, androgen induced 1)
- RBM12 (RNA binding motif protein 12)
- CDKN3 (cyclin dependent kinase inhibitor 3)
- PSMD9 (proteasome 26S subunit, non-ATPase 9)
- PRAME (PRAME nuclear receptor transcriptional regulator)
- PSMF1 (proteasome inhibitor subunit 1)

Link: https://pubchem.ncbi.nlm.nih.gov/compound/6914273
